Set: Biochemical 3Xtg-Ad Deposition Decline GSE161904 1
Species: Mus musculus
Database: Enrichr library RNAseq Automatic GEO Signatures Mouse
Study: GSE161904
Set type: genes differentially expressed between conditions of a GEO RNA-seq study

Up-regulated or higher (250):
BC035947, Tuba1c, Igtp, Pisd-ps2, Tmem181b-ps, RP23-179K7.3, Carnmt1, RP23-414I24.11, Nme6, Spata31f1b, Aldh7a1, Trim12a, Cd99l2, Trmt6, Zfp939, Gm7993, Zfp960, Gvin4, Zfp963, Zfp868, Rnaset2a, Stk11ip, RP23-317B21.2, Dera, CAAA01180111.1,
Ifi30, Tpo, Zfp39, Ccl27a, Alox12b, Cd59a, Gm13123, B430203G13Rik, Fabp5, 1700030C10Rik, Mtrnr2l7, Rpl3-ps1, Spag1, Sfxn4, Rnf38, Stbd1, Tdg, Wbp11, Ell3, Fam114a2, Ints7, Spata31f1d, Zfp236, Zfp760, Gm29666,
Rnf169, Nlrp2, Lrrfip2, Sumf2, Fpr2, Glp1r, Ube2d-ps, Zfp433, Gm6548, Fcrl2, Cyb5d1, Rps3a1, Haus2, Rnps1-ps, Mrpl48, Tma7, Rpl15-ps2, Cep128, Rbbp9, Plvap, Egflam, Trmt5, Gm5815, Ermard, Glo1-ps,
Myoc, Fpr1, Amd2, Rnf144a, Adam17, Trim30d, Prss41, S100a10, Akr1c14, Il3ra, Ndufaf7, Serpinh1, Bub1b, Cd14, Mlh1, Ifit1bl2, Dynlt1c, BC049715, Pcdhgb5, Gm5819, 2010315B03Rik, Mamdc2, 9030624G23Rik, Gm26712, Etaa1,
Arnt, Gm8113, Tmem100, Pcna, Trub1, Fbxo5, Uqcc6, Ccdc73, Dnah8, Eif3j1, Trim17, Cxcl15, Ccdc88c, Tmt1a3, Gm10600, Hjurp, Gramd2b, Atp6v0c-ps2, Knstrn, Meis2, Iws1, Gm14292, Rps2-ps10, Dynlt1b, Gm9260,
Fhit, Poli, Atf5, Arhgap22, Klk1b22, Gm4742, Erdr1x, Psph, Thoc7, Rpl15-ps6, Mmrn2, Thy1, Tubb6, Tnfrsf13b, Ccr6, Ssh1, Niban3, Jmjd7, Egln3, Scnm1, Gm6882, Gm2163, Zfp983, Gvin1, Cat,
Gstz1, Cox18, Btg3, H2bc21, Heatr5a, Trim34a, Dnpep, Kcnk2, Crispld1, Tmt1a2, Abcc6, Gm20472, Alox8, Pawr, Fzd10, Nudcd3, Stxbp2, Rbm8a, Zfp619, Pcdhgb8, Vmn2r-ps54, Ankle2, Greb1, Pgap2, Mrpl9,
Pctp, 3000002C10Rik, Glo1, Ivd, Magt1, Ttc27, Rps13, Gucy2c, Pcdhb7, Gm9625, 4930503L19Rik, Urb1, Mfap3, Emp2, Hnf1b, Tmem181a, Gm3555, Gzmk, Gm14150, Sfmbt2, Gm6123, Irgm2, Gm20474, Rdh13, Prkar2b,
Mcmdc2, Slc7a11, Adhfe1, Trim5, Dipk1c, Tmem88, H2-T7, Kdm2b, Pla2g6, Fcgr2b, Kcnip3, Slco2b1, Ttll2, Amd-ps3, Tgm7, Rgs20, Ncoa4-ps, Ighg2c, mt-Nd5, 6330549D23Rik, Nmrk1, Gm12573, Gm8730, Lipg, Glud1,
Rad1, Pcdhb6, RP24-274F20.4, Aldh1a1, Spata31f1a, Slc7a3, Mfap1b, Mrpl55, Sbk3, Tagap, Atraid, Kcnj14, Polr1b, Gm14542, Gcn1, Rbm22, Gm3883, Gm18180, Mesp2, Ptrh2, Mcm8, Hdhd2, Gm12663, Slc66a3, Obi1

Down-regulated or lower (246):
Lancl2, Wwox, Zfp125, Golim4, Chchd2l2, Gm14418, Oscar, Zfyve19, Slc2a4, Eci1, Dnah7b, Fah, Zfp536, Sh3d19, Rab35, Tmed8, St8sia5, Cbr1b, Mapkbp1, Fam98a, Gm4924, Zfp286, Rps4l, Gm10557, 2610005L07Rik,
Eps8l1, Tbl3, Pkmyt1, Gm14295, Gm21769, Ccdc184, Sec14l4, 6820431F20Rik, Rnf167, Pcdhb12, Tdg-ps, Slc4a8, Trim12c, Mrpl48-ps, Rpap3, 4930447C04Rik, Odad1, Ncoa4, Hpgd, Cldn34c1, Rnf227, Tagap1, Tmc4, Fkbp9, Ercc3,
Cers1, Fam204a, Vti1a, Ldb3, Tekt1, Gm16425, Smarcd1, Mmp17, Lsm8, Bambi-ps1, Mboat7, Ckmt1, RP24-560O24.2, Bmal2, Rps3a2, Chp1, Pyurf, Zfp758, Ccdc62, Zfp40, Pon2, Myg1, Rsph3a, Slc23a1, Olfml1,
Clec16a, Mfap1a, Pcdhb9, Dnah7c, Fut2b, Tmt1a, Cbx7, Copb1, Cnga2, Gm17907, Gm10033, Sdad1, Gm8116, Rfxank, Sptbn5, Rps3a3, Tmem254, Gm7276, Tcp11l1, Slc5a6, Coa4, Spsb3, Syt15, Adam1a, Afg3l2,
Exd1, Ift140, Gm15446, Aga, Rnps1, Serpina3c, Kcnn2, Ube2e2, Diablo, Camk2a, Arpc3, Klhl42, H2af-ps2, Ddx4, Sbspon, Gm8797, Ifnar1, Xaf1, Lrrc73, Spmip6, Slc5a5, Kcnj11, Prkn, Capn11, Coch,
Snapc1, Pcdha1, Cfap20dc, Tdrkh, Gsdme, Rps13-ps1, Mrpl33, Paqr8, Ica1, Ly86, Trim34b, Cers5, Gm6685, Eif3j2, Fcer2a, Rpa3, Fahd2a, Msh2, Myh8, Rpl15-ps3, Ints6l, Suv39h2, Ccdc91, Mybpc2, Gm21092,
Cramp1, Gm12191, Cntn4, Tmem87a, Rpl13a, Serpina3m, Tmem59l, Naaa, Cyp2e1, Col2a1, Nkiras1, Polh, Chrdl2, Shf, Me3, Pxdn, Tcte2, Bpifc, Tdg-ps2, Tmem230, Plac9, Anxa3, Taf7l, Rcor3, Myh4,
Sh3tc2, Coro1c, 1600014C10Rik, Pttg1, Mcm3, Dennd10, Grb7, Pcna-ps2, Gm10654, Odc1, Ston1, 2810021J22Rik, Pop4, Bin1, Abca17, RP23-354L15.1, Myl1, Gm42878, Tedc1, Sinhcaf, Dhrs7, Rbm46, Bloc1s6, Pnpla1, Serpina3n,
Decr2, Tmem106c, Gstm6, Pced1a, Rnf41, Rplp0, 1700030K09Rik, Mid1-ps1, Tedc2, Hspb8, Rpl3, Bri3bp, Folh1, Dmrt2, Umad1, Ubc, Dpy30, Gm6166, Rpap1, Gm6969, Gm14419, Or10ad1, Ccnb2-ps, Cdhr3, Brd8dc,
Zcwpw2, Ccdc124, Erich5, Idua, Rchy1, Ptprh, Zfp641, Gm8276, Pla2g4e, Borcs8, Il11ra3, Rrm2, E530001F21Rik, Ccdc9b, Rab11fip3, Rec8, Gm2004, Gpatch11, Josd2, Sstr3, Papln
